Organism: Mus musculus
Source: Enrichr library HDSigDB Mouse 2021
Set type: gene signatures collected for Huntington's disease research
Resource: https://www.hdinhd.org/

Genes (948):
Lrrc46, Insc, Nacad, Ccdc27, Pkmyt1, Wnt3, Rap2a, Mrps33, Rnf141, Mtf1, Cep97, Xrcc3, Fcho1, Mospd2, Opn4, Pcyt2, Chd1l, Ermp1, Rnaseh1, Mbp, Actr1a, Taf9b, S1pr5, Smim1, Dnph1,
Ankib1, Ly6g6f, Btbd16, Desi1, Nfasc, Aldh3b2, Hmgcs1, Mkrn3, Cmtm5, Aatk, Zc4h2, Spsb1, Mical3, Fech, Shc4, Rnf220, Taf11, Kat2b, Olig1, Prkcq, Pex16, Tuba1b, Gpr62, Cdh1, Erbb3,
Ccdc13, Cuedc1, Pomgnt1, Fth1, Myo1d, Nipa1, Hoxd1, Best3, Shisa4, Grhpr, Pde4b, Sh3d19, Lrp2, Eml1, Gtf2e1, Papss1, Gsn, Ppp1r8, Nr0b1, Slc38a2, Nrtn, Wrap53, Ttl, Bcas1, Itpk1,
Rap1gds1, H3c15, Enpp6, Serpind1, Rapgef5, Sack1d, Lrrc28, Ptpn11, B3gnt6, Lmbrd1, Lrrc42, Bcl2l2, Psme3ip1, Pycr1, Aktip, Pla2g4b, Myrf, Hsd17b3, Septin7, Slc34a3, Get4, Csrp1, Gpr17, Col9a2, Fah,
Zdhhc12, Gpsm2, Gpr37, Npc1, Lgi3, H4c6, Fmnl2, Slpi, Dync1li2, Snhg6, Dnd1, Carns1, Ptp4a1, Phc1, Ninj2, Fbxl5, Rab40c, Tmod1, H2bc15, Pacs2, H2ac22, Pstpip2, Gipc1, Plekhg3, Dmrt2,
Fnbp1, Lgals2, Tcfl5, Nt5e, Ctnna3, Piga, Kcna6, Fam107b, Grb14, Dlg1, Padi2, Fam131b, Slc44a1, Fpgt, Pde8a, Slc12a2, Usp54, Tshb, Mgat3, Cdr2l, Tmem125, Sptlc1, Eml2, Smim15, Tmcc3,
Lpar1, Armc1, Shbg, Ccdc89, Nthl1, Spast, Wnk1, Arhgap23, Nek3, Tmem74, Med30, Sgce, Snx27, Cdk5, Ppp2r5c, Bnip3l, Nrbp2, Syne3, Mafa, Nde1, Degs1l, H2ac4, Enpp2, Sh3gl3, Fgf1,
Dennd5a, Dctn2, Cacna2d4, Clasp2, Mrpl43, Plp1, Bace2, Map1a, Pigq, Strn, Map7d1, Bche, Zfyve1, Dnajb2, Apba3, Tmbim1, Bcat1, Amd1, Kctd4, Il11, Aamdc, Mrpl48, Atg3, Sbf1, Smtnl2,
Aspa, Arhgef10, Pgap2, Abcb8, Foxn2, Golga7, Slc25a38, Ssh3, Mpc1, Elovl1, Dpyd, Ppp1r14a, Eif2b1, Adamts2, Efcab14, Polr3e, Mboat1, Pla2g6, Epn2, Dapk2, R3hcc1, Stambp, Omg, Spock3, Prr5l,
Tradd, Snapin, Map4k4, Txnl4b, Jakmip3, Agpat4, Ptpdc1, Zbtb8os, Sec11c, Cldn14, Cdc37l1, Septin8, Bmp4, Kazn, Sgk2, Tmem98, Glod4, Nol4l, Ncam2, Sulf2, Usp31, S100b, Mpl, Capn5, Zdhhc9,
Cnp, Abhd17b, Slc33a2, Mpp2, Trub2, Septin4, Hcn2, Klhl30, Shisa8, Hhip, Pigz, Alad, Pcdh9, H2aj, Fign, Pcyt1b, Arhgef37, Mobp, Larp6, Clmn, Sack1f, H3c13, Sez6l2, Far1, Sox10,
Glra4, Adamts18, Ank3, Tmem144, Cacng7, Cfl2, Asb1, Hdac11, Ablim2, Mid1ip1, Enpp4, Ppp1r3e, Prima1, Sbds, Nap1l4, Ywhaq, Map7, Tle6, Macrod1, Gp2, Gtf3a, Cipc, Arsg, Mab21l4, Serinc5,
Lrrc63, mt-Ti, Carhsp1, Col20a1, Prrg1, Tnni1, Psat1, Dhfr, Srpk3, Tjap1, Lrrc1, Foxo4, Smim7, Slc35a2, H2ac23, Brca1, Fgf7, Synj2, Elavl3, Gjb4, Dact3, Ccp110, Chadl, Tmem141, Folh1,
Ptgds, Nudt8, Hibadh, Kdsr, Nipal3, Tmem163, Dhcr7, Sema6a, Rnf7, Tecpr2, Tppp, Tmem19, Ephb1, Rint1, Matn2, Rab37, Cdc42ep1, Paip2b, Tgfa, Phldb1, Fryl, Atp10b, Aga, Pim3, Marchf8,
Dhcr24, Snx22, Cpm, Gpm6b, Slain1, Acp7, Micall1, Smco3, Ppp1r16b, Tmem235, Dip2b, Hspa2, Gjc3, Pde1c, Atg4c, Gab1, H2ac13, Cercam, Aif1l, Gltp, Tmem41b, Mog, Commd9, Arl2, Prkcz,
Gabarapl2, Zdhhc20, Gamt, Tmem151a, Plekhb1, Git1, Abcg1, Rnf13, Abhd5, Npb, Reep3, Tmprss5, Nxpe3, Ipo13, Fam53b, Scarb2, Adipor2, Cacfd1, Trim59, Barx2, Abca2, Bace1, Phyhipl, Abcb10, Efnb3,
Fntb, Sertad3, Mon2, Ankub1, Sass6, Mbnl2, Stx6, Tppp3, Rtkn, Bpnt1, Fam234a, Apod, Pop4, Nkain1, Cep72, B3gnt9, Clec12b, Snx15, Ptma, Pogk, Tspan15, Sccpdh, Slc24a2, Erbin, Abtb2,
Galnt5, Kcna1, Spcs1, Kmt5a, Katnal1, Sh3tc2, Pepd, Tmem63a, Vps37c, Tyro3, Itgb3bp, Npbwr1, Itgb4, Elovl7, Asb5, Snx1, Endod1, Tmem33, Fktn, Echdc1, Bcas3, Plcl1, Gkap1, Stmn4, Map6d1,
Trak2, Osbpl1a, Lyrm2, Gng8, Spacdr, Plpp2, Mtmr10, Pigc, Acss2, Ly6g6d, Ankrd40, Lamp2, Rab33a, Gas7, Cramp1, Tnfaip6, Fancb, Inf2, Igsf8, Tprn, Svip, Scfd2, Pcsk6, Sik3, Slc72a1,
Cers2, Chn2, Casr, Ppp1r16a, Scin, Slc26a11, Gipr, St18, Cldn11, Tmem230, Trim35, Ypel2, Dlk2, Trim17, Phlda3, Rrp36, Nbas, Stam, Tmem81, Rbp7, Gss, Slc5a11, Tnr, Hbs1l, Azgp1,
Rnf181, Ppp1r21, Slc6a9, Pou3f1, Cpb2, Kctd3, Cdk19, Ndufs7, Hsd17b12, Tlcd3a, Dbndd2, Galnt6, Ap5z1, Pde8b, Tuba1a, Cd82, Lrrc8d, Bin1, Cpox, Cdk18, Tesk2, Dock10, Enoph1, Pkp4, Rab10,
Slc6a8, Map2k5, Hipk2, Ano4, Snupn, Sftpc, Adamts20, Pet100, Aldh3b1, Rhou, Lctl, Tcp11l2, Ralgds, Prtg, Rxylt1, Il17rb, Rpp30, Cilk1, Sptssa, Dcaf17, Chtop, Zeb2, Rnf144a, Kif13a, Llgl1,
Dnai2, Itgad, Klhl2, Ptprd, Dnajc22, Trim36, Dusp10, Gnptab, Mad1l1, Pxk, Gsto2, Sp7, Sys1, Myo18a, Npat, En2, Trnt1, Ctsk, Steap1, Atp9a, Klk6, Ttll7, Nipal4, Cc2d1b, Mrpl10,
Rffl, Cyth1, Nkx6-2, Qdpr, Aacs, Lysmd1, Schip1, Ppp2r5b, Ermn, Ndrg1, Pgm3, Rab4a, Macir, Gtf3c6, Slco3a1, Rdh12, Cela1, Lrrn1, Rhbdl2, Tulp4, Vps8, Matn4, Efhd1, Hr, Evi2a,
Dixdc1, Depdc1b, Pycr2, Ttyh2, Litaf, Pcolce2, Tpst1, Fgfr2, Rcbtb1, Nectin1, Retreg1, Dnah10, Tmed4, Ncmap, Rmnd5a, Slc35a5, Neurog2, Zcchc17, Dntt, Mal, Wnt3a, Cndp1, Elovl6, Usp30, Npsr1,
Klf13, Ndufaf2, Atat1, Anln, Sec14l5, Fez1, Frmd4b, Gal3st1, Meis1, Cyb5a, Adamts4, Cntn2, Kbtbd3, Gtf2f2, Kndc1, Add1, Rnf5, E2f8, Otud6b, Cript, Pkd2l1, Slu7, Epcam, Tsg101, Ikzf5,
Dcps, Samd8, Pmvk, Marcksl1, Arpc1a, Dock5, Chst5, Nkain2, Lhpp, Nudt16, Pex2, Poc1a, Timmdc1, Cdc42ep2, Matn1, Limch1, Ppp2r2a, Cldnd1, Agap1, Pex5l, Ttll5, Bpgm, Arl8a, Mtmr2, Olig2,
Tbc1d15, Nmral1, Snx6, Hmgn2, Pde6d, Sema5a, Dll1, Fgf22, Mmp13, Josd2, Trhr, Pllp, Fbxo36, H2ac12, Tmeff2, Mcam, Ddx1, Slc39a3, Pin4, Plekhh2, Unc50, Gprc5b, Sec23b, Kif6, Sirt2,
Prr18, Nkx2-2, Cdc42bpa, Nudt1, Frmd5, Kdm1b, Mast3, Gjb1, Col9a3, Fam222a, Tceanc2, Capn13, Cnmd, Map4k5, Il23a, Pdlim2, Prox1, Psen1, Slc25a1, Plekhh1, Spns2, Tspan2, Ppdpf, Gpr15, Atp11a,
Plin3, Chst3, Kif13b, Edil3, Anks1b, Omp, Pip4k2a, Slc22a23, Kif1b, Gjc2, Ldb3, Ndst1, Gca, Slc26a9, Iftap, Tmem139, Kel, Plaat3, Slc48a1, Unc5b, Cdc42se2, mt-Tn, Rcor2, Gatad1, Gosr1,
Gstp1, Cpeb2, Vezf1, Dip2a, Ankrd39, Smim5, Plxnb3, Wdpcp, Commd3, Pik3c2b, Pcbp4, Eno4, App, Plekha1, Rdx, Ptprq, Rab2b, Prcd, Dusp19, Hapln2, Snx30, Cep104, C1galt1c1, Trpv3, Evi5l,
Exoc6b, Entpd5, Cd9, Rtn4, Adcy5, Adi1, Farp2, Clip2, Bmp8a, Klhl4, Adam19, Dis3l2, Fis1, Vbp1, Apbb1, Cdh19, Kctd13, Ddrgk1, Zzz3, Gskip, Il12rb1, Emc10, Stk39, Churc1, Sort1,
Ebp, Insm1, Lap3, Neu4, Slc45a3, Dpysl2, Ldlrap1, Phlpp1, Nfe2l3, Hint3, Neo1, Mob3b, Frmd8, Atp8a1, Pls1, Gtf3c5, Jam3, Dgat2, Aplp1, Tll2, Tmem134, Rbpjl, Tmem278, Nbr1, Dennd11,
Phactr3, Cryab, Srp14, Gng7, Tfeb, Mroh2b, Esrp1, Etv1, Creb5, Ado, Nmur2, Sema4d, Dusp15, B3galt5, Onecut2, Gpd1, Kiz, Fbxo32, Emc7, Myo7b, Kcnmb4, Gnai1, Trim2, Coro7, Clasrp,
Myh14, Ppp2r3a, Tbc1d10b, Parl, Nol3, Selenow, Wscd1, Ankrd65, Hdhd2, Fnta, Rtkn2, Arap2, Tmem117, Plekhf1, Bfsp2, Trim13, Stard3, Lcorl, Txndc16, Mag, Erg28, Opalin, Mvb12b, Itch, Tjp2,
Srcin1, Nudt4, Myot, Adora1, Cyb5r2, Gins4, Tex2, Slc25a51, Hmox2, Tubb4a, Fbxo7, Ubl3, Hsd17b4, Vta1, Fyn, Aopep, Rasal1, Tmcc2, Gabrr2, Mgarp, Rnd2, Col11a2, Fam98a, Secisbp2l, Dpy19l1,
Aldh3a2, Ccndbp1, Angpt4, Dnajc18, Fa2h, Klrc1, Vamp3, Ppfibp2, Urm1, Chst8, Otud7b, Dync1i2, Lpgat1, Shcbp1l, Tmem258, Dnajc24, Tpd52, Mmgt1, Mapk8ip1, P3h4, Mpst, Inava, Tm7sf3, Mif4gd, Cyp27a1,
Srd5a1, Cpb1, Taldo1, Fads6, Adamtsl4, Dct, Sytl2, Tmeff1, Ptk2, Klrc2, Borcs5, Aig1, Cadm4, Syt11, Ddr1, Sox8, Ankrd28, Acaca, Fam178b, Ptprf, Polr2f, Zcchc24, Dnajc19

Gene set: Top Oligodendrocyte-Specific Genes In Humans And Mice PMID29892006
Study: PMID:29892006
